Canagliflozin (hemihydrate)_LoVo
Homo sapiens, Harmonizome dataset Tahoe Therapeutics Tahoe 100M Perturbation Atlas

Canagliflozin (hemihydrate) perturbation in LoVo cell line (Tahoe Therapeutics)

Set type: drug perturbation
Association: gene-drug perturbation associations by differential expression of gene following drug perturbation
Measurement: gene expression by RNA-seq

Increased expression (100):
- RPS12 (ribosomal protein S12)
- GPRC5A (G protein-coupled receptor class C group 5 member A)
- RPS3 (ribosomal protein S3)
- SLCO1B3 (solute carrier organic anion transporter family member 1B3)
- ITGA6 (integrin subunit alpha 6)
- ANXA2 (annexin A2)
- MYO1E (myosin IE)
- SQSTM1 (sequestosome 1)
- ELF3 (E74 like ETS transcription factor 3)
- CLDN4 (claudin 4)
- SRRM2 (serine/arginine repetitive matrix 2)
- RPS2 (ribosomal protein S2)
- MKI67 (marker of proliferation Ki-67)
- KCNK1 (potassium two pore domain channel subfamily K member 1)
- VCL (vinculin)
- GCNT3 (glucosaminyl (N-acetyl) transferase 3, mucin type)
- RPS7 (ribosomal protein S7)
- TBC1D8 (TBC1 domain family member 8)
- EEF2 (eukaryotic translation elongation factor 2)
- FTH1 (ferritin heavy chain 1)
- RPL17-C18orf32 (RPL17-C18orf32 readthrough)
- ITGA2 (integrin subunit alpha 2)
- RPS17 (ribosomal protein S17)
- CEMIP (cell migration inducing hyaluronidase 1)
- HSP90AB1 (heat shock protein 90 alpha family class B member 1)
- NPM1 (nucleophosmin 1)
- PLAC8 (placenta associated 8)
- ANP32B (acidic nuclear phosphoprotein 32 family member B)
- RHPN2 (rhophilin Rho GTPase binding protein 2)
- KTN1 (kinectin 1)
- AREG (amphiregulin)
- EIF2S2 (eukaryotic translation initiation factor 2 subunit beta)
- ENO1 (enolase 1)
- TOP2A (DNA topoisomerase II alpha)
- UGT1A6 (UDP glucuronosyltransferase family 1 member A6)
- AHCYL2 (adenosylhomocysteinase like 2)
- RPL21 (ribosomal protein L21)
- FAT1 (FAT atypical cadherin 1)
- FLNB (filamin B)
- BACE2 (beta-secretase 2)
- TMF1 (TATA element modulatory factor 1)
- GDF15 (growth differentiation factor 15)
- ABHD17C (abhydrolase domain containing 17C, depalmitoylase)
- TNRC18 (trinucleotide repeat containing 18)
- SERPINB1 (serpin family B member 1)
- MT2A (metallothionein 2A)
- MYOF (myoferlin)
- MUC13 (mucin 13, cell surface associated)
- UACA (uveal autoantigen with coiled-coil domains and ankyrin repeats)
- SPTBN1 (spectrin beta, non-erythrocytic 1)
- DDIT4 (DNA damage inducible transcript 4)
- CSNK1A1 (casein kinase 1 alpha 1)
- EPHA2 (EPH receptor A2)
- GPBP1 (GC-rich promoter binding protein 1)
- LIMA1 (LIM domain and actin binding 1)
- LAMA4 (laminin subunit alpha 4)
- WWC1 (WW and C2 domain containing 1)
- RPL26 (ribosomal protein L26)
- AKAP9 (A-kinase anchoring protein 9)
- PTPRG (protein tyrosine phosphatase receptor type G)
- EZR (ezrin)
- TMTC2 (transmembrane O-mannosyltransferase targeting cadherins 2)
- SMC4 (structural maintenance of chromosomes 4)
- SLTM (SAFB like transcription modulator)
- EIF2AK2 (eukaryotic translation initiation factor 2 alpha kinase 2)
- CHMP5 (charged multivesicular body protein 5)
- VMP1 (vacuole membrane protein 1)
- HMGB2 (high mobility group box 2)
- PTPRR (protein tyrosine phosphatase receptor type R)
- RPL3 (ribosomal protein L3)
- BCL2L1 (BCL2 like 1)
- RPL13A (ribosomal protein L13a)
- EGR1 (early growth response 1)
- CENPF (centromere protein F)
- SRSF11 (serine and arginine rich splicing factor 11)
- FHL2 (four and a half LIM domains 2)
- RPL18 (ribosomal protein L18)
- MYO6 (myosin VI)
- S100P (S100 calcium binding protein P)
- BAIAP2L1 (BAR/IMD domain containing adaptor protein 2 like 1)
- ARIH1 (ariadne RBR E3 ubiquitin protein ligase 1)
- EIF3A (eukaryotic translation initiation factor 3 subunit A)
- PNISR (PNN interacting serine and arginine rich protein)
- TAF1D (TATA-box binding protein associated factor, RNA polymerase I subunit D)
- MX2 (MX dynamin like GTPase 2)
- TMEM45B (transmembrane protein 45B)
- RACK1 (receptor for activated C kinase 1)
- UBE3A (ubiquitin protein ligase E3A)
- CSDE1 (cold shock domain containing E1)
- ARL6IP1 (ARL6 interacting reticulophagy regulator 1)
- RPS27L (ribosomal protein S27 like)
- PSAT1 (phosphoserine aminotransferase 1)
- KIAA1549 (KIAA1549)
- ZC3HAV1 (zinc finger CCCH-type containing, antiviral 1)
- DGKD (diacylglycerol kinase delta)
- CSTPP1 (centriolar satellite-associated tubulin polyglutamylase complex regulator 1)
- SERBP1 (SERPINE1 mRNA binding protein 1)
- MX1 (MX dynamin like GTPase 1)
- EIF4B (eukaryotic translation initiation factor 4B)
- SLC25A3 (solute carrier family 25 member 3)

Decreased expression (100):
GAPDH, HSPA5, HSP90B1, TPT1, EPS8, CANX, RPL35A, GMDS, RPL34, CD55, ACTG1, PDE4D, PABPC1, AHNAK, RPL4, RPS23, FRMD5, TAS2R14, AP3B1, UBC, LMO7, AGR2, RPS24, CTNNA1, RPS19,
HNRNPA2B1, RPS11, COG5, KLF5, S100A10, THSD4, KDM3A, RPL8, IL1RAPL1, CD2AP, JMJD1C, PALLD, LOC112694756, FBXO11, ZSWIM6, HDLBP, GOLGB1, SLCO1B3-SLCO1B7, SLC38A2, EIF4A2, RPS6KA5, IARS1, RPS6, INTS6, RPL14,
PDIA4, EXT1, IGF1R, ST13, ZFAND3, RRBP1, DEK, HLA-B, CCNI, GRB10, RPS15, ARF1, ERO1A, PTMA, DDX5, ZCCHC7, RPL6, DNAJC3, IFRD1, FUS, MARCHF6, DENND1A, RPS21, SMCHD1, FER,
CNOT1, RPL38, ATP5F1B, RPL32, ATP2A2, PDE8A, ABLIM1, PPIB, PIK3C2A, MCU, H1-0, TCF12, GSK3B, NFIA, DSG2, CUX1, VTI1A, RBM39, MAP4, DDX17, SLC12A2, PPP1CC, COPB2, OSBPL3, HERPUD1
